# CRCGN012_HEPG2_24H:H24

Organism: Homo sapiens
Source: Harmonizome dataset Carcinogenome Chemical Perturbation Carcinogenicity Signatures
Set type: small molecule perturbation
Association: gene-small molecule perturbation associations by differential expression of gene following small molecule perturbation
Measurement: gene expression by L1000 assay

bisphenol-a 1.24 um perturbation at 24 h in HEPG2 (Carcinogenome)

Increased expression (1000):
OXCT1, HLA-DMA, TBC1D10C, MAMLD1, PLP2, MUC1, SH3BP5, ETS1, TESK1, TATDN2, TIMP2, E2F2, DYRK3, PIK3R3, CBR1, NOTCH1, ANO1, KLHL21, STAP2, HERC6, ZNF589, CBR3, NFKB2, LOXL1, KIT,
ABCC5, SOX2, LPAR2, INPP4B, ADCYAP1, ADGRE5, RRAGA, PARP1, P4HTM, COL4A1, LRRN3, INSIG1, DNMT3A, GSTZ1, TRIM66, P4HA2, CHN1, LCN2, ADPRH, CAPN1, LOC107985101, RELB, ETV1, JAM2, ALDOC,
CCDC9, GRWD1, SLC66A3, YIF1B, ADAMTSL4, SIRT3, TSPO2, GPER1, LIMD1, CCL2, PIK3R5, RFX3, GPC1, SLC2A11, GPT, KCND1, CYCS, PPP1R13B, CDKN2A, IL23A, FZD7, CLEC2D, SKIC2, VPS28, HOXC5,
DNAH2, TRAK2, CCDC85B, IL1B, LIPE, TNF, ADAM21, GATA3, AEBP1, GARRE1, OASL, TM7SF2, ZNF273, DCX, TSC22D3, PRDM5, TFF2, ZBTB35, TGFB3, PLEC, CXCL2, SYNGR3, PTPN6, OR5I1, KCNAB3,
PELI1, NR3C1, FMO1, FCHO1, GABRR2, NMU, CHRNA6, CEND1, KRT34, ZNF280B, KANSL3, TNFSF8, CRISPLD2, CBL, OR1G1, DAAM2, MLLT11, RBBP8, FFAR2, STAT2, TRIM10, NHLH1, ENTPD3, RHCE, KIF5C,
COL6A1, CAPN11, PFKL, ADAM20, NFKBIE, FAM76A, IGF2R, ZNF442, CETN1, ZBTB5, CCDC92, ITPK1, OVOL3, SH2B2, ACRV1, ZNF507, LALBA, MNMIP1, NEU3, PRKCE, VTCN1, H2AB2, DPF1, COL6A2, IL13,
GET1, CMKLR1, TMLHE, CSK, PDZRN3, EDNRA, RPL39L, CD248, ZCWPW1, CRTAP, OR10H3, BPHL, CD180, FOXH1, GML, LMTK2, TRPV5, SLC25A38, INO80D, RFPL2, EDN1, GSTA3, LGI2, RLN2, PAX5,
IKZF3, ACO1, MLH3, TMEM156, DCLK1, SQOR, OR2S2, PPP1R17, LAMP5, ASIC1, EHD1, IQSEC1, OR7A17, DNM1, ZC3H3, MAGEC1, DDX11, RRH, PNOC, ATP6V1C1, RASL10A, HID1, BTG2, CTF1, CYP3A7-CYP3A51P,
TBKBP1, LYRM1, SMG6, SPAG7, ARHGAP24, ZPBP, RECQL4, APBB1IP, KRTAP2-3, PLEKHS1, CD40LG, CLDN5, PFKFB4, RAPGEF1, IAPP, PRSS58, HMGN5, TREM1, IP6K1, KDM6B, CTAGE1, KDM4D, ADAM29, GUCA1B, TRAPPC6A,
PEX12, GCNT2, EPHA3, TAC4, IRF7, KCNJ6, LRRC32, IGFBP3, ZNF75D, COL7A1, NID2, PTGIR, APBA1, DRP2, RCVRN, SLC7A4, ANKS1B, ACKR1, ANKMY1, CXCR1, PRH1-TAS2R14, ATP2A3, CYTH3, CLBA1, SERPINB7,
TAS2R13, HOXA10, IL12A, SAMD4B, TIMP4, EHMT1, PRRX1, CCDC177, OAS2, ASIC4, CRY2, PLS1, FAM149A, INPP5K, KRT83, ATG10, GRIP2, SLC5A7, NPHP1, BMP15, FUT2, GPR132, MTMR3, OR2H1, ZNF671,
TRH, EVX1, IL19, POMT2, ZNF195, AQP7, CD5, REM1, OR1A1, CHRNB3, CABP5, STX1A, SKAP1, FOCAD, NMBR, FKBP6, FGF16, EVC, CCNG2, IFIT3, IKZF1, RASA3, ARVCF, SIGLEC15, BDH1,
SGMS1, NAPG, GNAI1, LAGE3, KCNA3, TAOK3, PHKA1, KCNMB4, IL22, GRK4, POLD4, POM121, REEP2, WNT3, FFAR3, BBS7, PLXNB1, PTPRT, DPPA4, PPEF2, MAD1L1, CISH, MMP2, PRSS2, IKZF2,
KIF18A, SPTA1, GRIN2B, GPATCH2L, GABRG3, KAT2B, KRTAP5-3, MXD1, SNAP25, SLC16A8, CLDN18, FOXE3, HR, TIAM1, RHD, CTR9, MPPED1, NTRK3, CDK3, PLEKHA8, CTRL, QPCTL, KRT85, OCM2, RCN3,
NTRK2, FEV, OR10J1, PRAMEF26, MMP17, SMC4, GPR75, ZFYVE21, KLRC1, AGBL2, PPIL2, TAS2R7, SPTBN5, PADI1, CASR, LMCD1, CHERP, ARL4C, TCEANC2, MS4A5, EEF1AKMT4-ECE2, DOK3, MCM3, GAN, CIITA,
PTX3, KCTD20, GPX7, CUZD1, IPO8, OR12D3, KIAA0040, GRM6, ATRIP, RNF216, TEX13B, IKZF4, IFIT2, TOM1L2, RUNX2, CELA3B, SLC30A4, AGRP, PLPPR4, IL3RA, HLA-DOA, HESX1, KLF15, CCR8, SATB1,
LGALS13, CX3CL1, UTY, PIK3R2, CD209, IRF5, AIPL1, HOXB3, SLC25A22, JAK2, CPA2, IFNA13, BRD9, TLL2, TXNIP, ADAM30, GAPDHS, MATN2, GDF3, RUNDC3A, UBE2L6, SAMD9, DYRK1B, PARP12, FNDC11,
COL18A1, KIAA0513, PCDHGA9, BTK, GLI1, ENOPH1, PRND, GLI2, SLC50A1, HTR1B, TAAR2, STUM, SLC16A6, DOCK9, PORCN, TGFBR1, CEP57, CCN3, MCPH1, SLITRK2, SHC3, SYNE2, ADAMTS2, IFT56, INHBB,
CGRRF1, BORCS6, ZNF343, FKRP, NOTCH2NLB, GABRB1, SLC35F6, TOP3A, DNAAF3, PCDHB1, NLGN4Y, TNS1, IKBKB, PLPP1, TAS2R4, RHEX, POM121L2, RTEL1, PLA2G3, SLC6A7, ATP10A, PRAMEF12, EMX1, TDRD12, TAS2R3,
TNFRSF10C, PTPRZ1, ALOXE3, MINDY1, PGR, NTNG2, CWC25, SH3BP1, NRG2, HIP1, DLK2, ABHD14A, DLL3, ST3GAL5, ABCD1, USP19, RLBP1, CSF2, TRIM6-TRIM34, MAN2B2, RASA4, CD1B, LIM2, LGR4, DRD5,
TNFRSF8, CRKL, TBCEL, KIF5A, LMTK1, OR1D2, COL4A2, ADCY10, RIMS1, CCT6B, AIRE, AMN, ELL, MED31, FGF4, CCL1, GFRA2, MROH7, UPF3A, SLC22A1, ARHGAP26, PTCRA, IFIH1, LFNG, SYNGR4,
BTG4, ENTREP1, ST20-MTHFS, LRRC36, MYOZ3, GK2, FOXN1, NLRP1, COLQ, DCHS2, ZNF696, FCRLB, NHLRC1, SLC35F5, KCNA10, ZFY, GNG13, LDAH, PDE11A, TET3, RAB3B, KYAT1, PAX8, NXPH4, IFNA21,
CDH20, ADGRE3, VSTM4, SOCS1, CYP3A5, UCP2, OR3A3, NSUN7, DNAAF8, NCR2, DNM1L, NLRP3, CFAP410, EPB42, TMEM101, TSSK1B, RFNG, TRHR, RIPK1, OCA2, PYGM, DSCAM, SIPA1L1, SLC43A3, SP4,
CALCR, COL14A1, TNN, IFNA10, AMHR2, ZNF208, PAX9, DCAF4, CLEC4E, TBL1Y, PML, XDH, UST, DLX6, ADRA2C, CARMIL1, CCDC57, GRAP2, PHTF2, TSHR, SLC5A2, METTL16, ULBP1, RAPGEF3, TAF4B,
OLFML2B, CHRND, NPY4R2, FASLG, BUB1B-PAK6, CD1C, MMP27, EXOC3, TZMP1, BCAN, S100A5, OR10C1, COG2, HCN4, NSG2, PTPRN2, PTH1R, INPP5J, TPSG1, GTF2E2, RECQL5, SLC6A16, ZNF254, GABRP, AGTR2,
GEMIN7, DGKQ, TFAP2A, IL4, MRM2, CCNP, WNT7A, CTSK, AUTS2, XPC, NEUROD4, VENTX, RABGEF1, ZNF335, GFER, HIVEP2, CDY1, COL16A1, NTSR2, CETP, AVPR1B, CCNF, LYZL6, LDHAL6B, MAGEL2,
BAG1, HNF1B, OR2C1, ZNF682, TCF15, ASCL3, ATG2B, PGLYRP4, CYP3A4, REG1B, ABCB6, GFRA4, LOC100996750, RASA4B, RORB, HTR1D, BACE2, NTSR1, IKBKE, ZFP91, MUC5AC, OR7C2, ANKRD7, RASSF7, HIP1R,
RAX, GABPA, TANC2, BRD8, GTF2IRD2B, DCAF11, CT55, MBNL1, GPR162, SSTR4, PRDM12, PKDREJ, PREX2, STS, PPP4R3A, CBLN1, WDR4, GLI3, ULK1, USP29, SPIB, TNFRSF10D, TALDO1, RECK, COLEC10,
DMTN, ZC4H2, LARP7, GRPR, SCN3A, RDH5, TREML2, TBC1D17, FAABTP, TBC1D3G, TEX13A, MXRA5, JADE2, ODF1, SLC10A1, THBS2, SCAND1, ZMIZ2, KITLG, HERC5, CYLC2, RGSL1, S1PR4, PYCR3, ZNF804A,
RAB36, ZNF34, CCDC15, TMEM100, DISC1, MEPCE, CASP9, BRDT, PLPPR1, PPP2R5B, TAS2R16, ADAMTS20, DGKG, ZNF276, GNAT2, LCOR, STK11, SPTB, GUCY2F, AKAP8L, SPON1, DOT1L, HTR3B, SCNN1D, CLDN14,
GPR19, GPR15, NEMP1, BICRA, CNPY3-GNMT, FAM135A, CA5B, PRKAB1, MRC2, VASH2, RASL12, G6PC2, PMAIP1, PNMA8A, ADAM28, TNR, BCL2, GGT5, CASP10, B4GALNT1, RCBTB2, RND2, TEX12, FRAS1, KLRC3,
P2RX7, PRLH, PCDHGA10, CSRNP3, RNF122, AQP1, SLC6A20, DNTT, SLC6A5, CACNG4, SYTL2, YBX2, CTXND1, MAEA, CIDEC, MXD4, CRYGA, LOC105379278, ADAMTS9, LILRA4, MCTP2, CLXN, TRIM49D2, ADGRE2, F8,
DHX29, MGAM2, IFNA6, OR1E2, GDAP1, MRLN, DEPTOR, OR2B6, TMEM212, NOCT, CCDC87, SLC17A1, BMP1, SH2D1A, PLXNA1, IRGC, ZNF154, MAP3K1, ERN1, NCOA2, SIRT4, ASIC2, SCN10A, SNAI1, KCNJ16,
SFRP1, KREMEN2, VCAN, RLN1, HHAT, RORC, ZKSCAN8, RRP8, HGH1, DRC11, ABCD2, MMP26, GYPE, GPR52, MTNR1B, FTSJ3, ZMYM2, CYP2F1, THSD7A, ZNF197, CYP1A1, OR1D4, TXNRD1, LCT, PNLIPRP1,
ZNF93, PRKACG, NOTCH4, CCDC82, ANGPTL2, NPHS1, ISYNA1, KCNJ15, AANAT, KCNH4, FBN1, CNOT6, CFAP74, IFNW1, ZNF33B, IGHMBP2, IFNA7, SLC5A5, FSHR, NDC80, SOCS3, AMDHD2, LYRM2, PLA2G1B, ZNF132,
BTN1A1, GDF5, CCR3, HS3ST2, PICK1, SNX13, RFX5, RSPH6A, ROPN1B, SEMA6B, ATXN7L1, RAMP3, TG, CRYBA4, TEC, GNAT3, KCNC3, ETV7, N4BP3, RWDD2B, EDA2R, VPS39, EYA3, COL5A3, NDOR1,
CELA2A, MAP9, EGR4, IFIT1, LILRB5, INHBC, ZBTB44, NUP214, POU2F2, SLC16A5, FAT2, CCL7, ADD2, KCNE2, PTN, POU6F1, SRC, NCR1, CDK11A, ZNF665, EIF5A2, DTNB, SHBG, BMX, R3HCC1L,
SH3BP2, STC2, SLC12A4, SH2D3C, TPO, DYNC1I1, ADM2, GP9, SPAST, RSAD2, TRIM62, PODNL1, EXOG, FBXL8, PRR15L, TRAF3, PRRG2, CEP250, CD8B, TM4SF4, TAF1, SYCP1, LRRTM2, GNA13, UTRN,
SLC18A1, PSG6, RSPH10B2, EYA1, NT5M, CIDEA, NOX3, SLC17A3, ABAT, NMNAT2, OTUB2, OLFML1, OBSCN, KCNJ10, GJB4, ST8SIA2, IL36A, DDX25, LDHB, MRM1, PAPPA, ISG15, DRC4, SAP25, MTERF4,
STEAP4, KIR2DL4, KEL, UBQLN3, UNC5C, SIRT2, PCSK1N, GJC2, NRTN, KLHL22, DENND4A, ECE1, NXPH3, ABL2, SLC35C1, PIP4K2B, LIN28A, CRB1, SLCO4A1, TRIM25, CSN1S1, NOTCH2, SLC2A6, LSAMP, GP6

Decreased expression (860):
ISOC1, THAP11, TRIB3, FBXL12, DNAJA3, UBE3C, ARID5B, POLR2I, RPIA, ITGAE, GTPBP8, ACOT9, HERPUD1, NCK1, TARBP1, YTHDF1, UCK2, DERA, ZW10, CCNB1, TBCB, HEATR1, SLC7A5, TRAPPC3, NVL,
DHRS7, ITFG1, PKIG, TOPBP1, TOR1A, TOMM34, SESN1, DYNLT3, TYROBP, AKAP8, CRELD2, MRPS16, TSEN2, MRPL46, HEATR3, PHKG2, MAP2K5, TIMM9, FAIM, RPS6KA1, CERK, TMEM109, ZMIZ1, ABCF3, PPP2R5E,
LDHD, TLCD3A, MPHOSPH6, HSD17B11, G3BP1, HMG20B, CLPP, CDC25B, MRPL12, CTNND1, KDM3A, TMEM50A, FIS1, PLK1, PAM16, SLC5A6, CASP7, PDZD2, CDC20, SLC35F2, FCER1G, PDLIM1, PTPN1, NETO2, FOXO4,
RABEPK, ABCE1, CASP3, BTBD2, MRPL9, MFF, TM9SF3, TNPO1, CAB39, SACM1L, SLC25A32, UGDH, NXT1, TMEM147, PARN, RPE, ICAM3, ECHDC2, LBR, MAIP1, KIF2A, LSM2, MRPL58, NCK2, DPH2,
DCAF6, GCC2, CNIH4, CDC42SE1, EMC8, PPP6C, PSMD3, SDHAF1, HSPE1, ADI1, TPM4, CARS2, NRDC, PROS1, GID8, TRIM13, VKORC1, ILK, ITGB2, BNIP3L, MRPS2, ATG101, TERT, CLCC1, ERAL1,
MCAT, KLHDC3, MMP24-AS1-EDEM2, PFDN1, HAX1, ADORA2B, TBC1D4, MAPK13, SNRPC, RPP30, SPATS2, ZC3H7A, TRAP1, OBI1, DEXI, ADSL, NABP2, MRPS22, NDUFB4, RABL3, CNOT7, ZMYM4, GABARAPL2, MOSPD2, FAM20B,
CAPZA1, VPS8, UBL5, USP1, ZDHHC6, GINS1, BTBD1, CPVL, C1GALT1C1, SUN2, LSM6, TMEM39A, APRT, KDM1A, HSD17B10, PLEKHA5, LYPLA1, PTK7, ZCCHC8, MAD2L1BP, NAE1, CHD1, TNFRSF21, MAP4K4, RFC2,
ERLIN1, ZFAND1, DPM1, ANAPC1, STOM, PACSIN3, MS4A4A, RNF220, NT5DC2, UNC50, PCNP, CIAO2B, PSMA3, LAS1L, KPNA3, MRGBP, APMAP, ANO10, MVP, BYSL, DFFA, ASDURF, CERS6, MCTS1, AGAP1,
PIK3C3, MRPS27, ABHD10, APH1A, WASF3, EXOSC8, SPCS3, POGLUT1, TM9SF2, SLC26A2, RAD23B, LYZ, MCOLN1, ERI3, POGK, CAP1, COMMD3-BMI1, TIMM23, SLC25A11, ICE1, PJA2, SDF2L1, FUT1, USP39, FAF1,
FKBP1C, TDRD7, EMC6, BLMH, TRIP10, CRYZ, PARG, NUCKS1, COX7A2L, STK25, ETHE1, DCTPP1, TMED7, C1QA, KDELR2, SMPD4, ANKRD27, ACTR10, PLEKHJ1, ZDHHC7, ATP11B, TMED3, SMG8, PPP1CB, IFRD2,
CALML5, TIMM13, MAGOHB, VANGL1, PTGES3, DBNDD2, KDM5B, ATP6V0B, ACOX2, PELO, RNF130, HDHD5, LUC7L2, KIF23, NDUFA1, TCEAL9, HINT1, DHX15, TM2D1, MORF4L1, DSTN, GRPEL1, AMACR, CLNS1A, S100A8,
PIGB, SLC25A13, HMOX1, AURKA, MORC4, U2SURP, ERO1A, ZNF562, CHEK1, NDUFA7, SLC26A3, PTPRA, PLOD2, SKIC8, PSMD7, PGAM4, GET3, MRM3, COX5B, CCNA1, NUP85, S100A9, PECR, CEBPB, PADI2,
FGG, RAB5C, ZMPSTE24, BCS1L, METTL22, SLC25A36, SLC38A6, ADPGK, GOLT1B, ERBB2, ANKRD40, DDX47, TAF11, RALY, UCKL1, SYNGAP1, ACTR3, NAGPA, MACROH2A1, NCKAP1, PEX11B, AVPI1, PHF2, AUNIP, FAM171A1,
MMS19, BMS1, KCTD13, PDZD8, TMEM45A, RNF126, CMTR1, FPGT, GLRX2, DHPS, TIMM44, POLR3F, VTA1, ARID4B, DNAJC7, NACC2, COG7, S100P, CDK18, SLC61A1, DERL2, IQCB1, CEACAM7, PBX1, DSN1,
ENTPD6, SHB, QTRT1, INTS8, OGFOD1, EIF2AK3, IARS1, MRTO4, PPP1R8, GRB7, APOO, THAP4, MEX3D, ERC2, SMC5, RWDD3, KBTBD11, RFK, DGKD, SPPL2A, CBFB, ALG12, GDPD5, USP9X, RPAIN,
RLF, LMAN2L, SH3GLB1, FOXK2, TES, PPID, TTC38, HCK, CBX4, POLE3, MRPL40, RTN2, ARGLU1, SPDEF, PSMD10, CEACAM5, CNBP, IDH3B, PIGN, RYK, NOL8, MTMR6, MAGT1, PIEZO2, IL32,
PUS7, SLC12A8, SAE1, TIMM17A, MEAF6, RNASEH2A, EEF1E1, CASK, TBC1D8, RHOA, SNRPB2, MAPKAP1, MACF1, PHB1, HSPA14, ARF3, SELENOW, MRPS15, EIF4EBP1, RAB7A, ANXA7, LPGAT1, CFAP20, KCTD5, UAP1,
COG4, ATP1A4, MAP2K1, NDUFS4, GSTO1, MTRR, SPG21, FDX1, MRPL11, PSMB7, SRSF11, PDSS1, SMARCD2, VAPB, MYDGF, IGFLR1, CDK5RAP1, SMNDC1, BRIX1, ABITRAM, NELFB, JUN, P4HA1, SNRNP40, VPS72,
VRK2, ZNF133, ZNF304, MRPS7, RNF2, FOXJ2, YRDC, SCML1, DDOST, GABPB1, LAMTOR5, CCDC59, UBE2N, CNN3, ZNF318, TTC4, TMEM177, GOT2, UTP18, HPS6, CLPX, PITX1, MCFD2, DTYMK, ABCB7,
POLA1, CMPK1, ATP5MC3, BCKDK, NECAP2, FAM216A, TTI1, EML3, PPP3CB, SNRPB, TIE1, UNG, INSIG2, SEC11A, TOE1, UQCR11, DENND4B, DENND2D, ASCC3, MED28, PSENEN, PCID2, NEMF, CPNE3, JMJD6,
GFOD1, SAMM50, MALT1, MIURF, PDF, MUTYH, ST13, TAGLN2, MSL2, DYNC1I2, RUSF1, PIGF, TNKS2, LDLRAP1, MRPL37, PCBD1, IER2, VPS13A, CALR, RPF1, ARB2A, PAFAH1B3, ADSS2, COX7C, DNAJC9,
RCN1, NENF, DAZAP1, FIRRM, ACOT8, UTP20, UQCRFS1, ZYX, C1QB, AGPS, RBM39, FADD, COX6B1, GNL3, GGCX, PPP2R3A, COA7, RNF5, FAH, RAB9A, AOAH, MYBL2, ATXN10, SLC39A1, ACTL6A,
YIPF6, UBE2D3, FKTN, PRPF19, IFNGR1, MOGS, CHI3L1, LOC127933115, CAPNS1, RPP25, COPG1, ACTR5, RNPEP, CMC2, MRPL16, PMS1, BABAM1, EXTL2, GADD45GIP1, MTFR1, AGL, HIVEP1, DUSP14, MTX1, NUP155,
GALE, M6PR, HAT1, SLC22A5, ADISSP, PNPO, TMEM186, KANSL1, SRSF6, EYA4, LOC124905557, IMP4, IDH3A, BTBD3, SLC35G2, MRPL23, LY96, S100A7, PROCR, NIT1, PUS1, CTSH, OSER1, URM1, ZNF761,
DHX32, COPZ1, RGS2, TMEM33, GTPBP6, VPS4A, GMFB, PSMF1, UQCRC2, CNOT9, DNAJA2, CAPZB, STX10, TTC19, CST3, OIP5, RPN1, PRELID3B, CTSG, NR2F2, USP3, ABCA5, PTDSS1, PPP2R5A, NEK3,
PON2, ZBTB38, LSM14A, GTPBP2, VAMP3, PDCD5, IST1, PIGT, ITGAV, DVL3, MAP7D1, FKBP1A, CPSF4, SLC25A24, HBEGF, H1-0, DNAJB9, SMC3, CHAC1, CYB5A, RABGGTB, GNG5, POP7, BET1, ERH,
SEC61A1, ARPC5L, MSL1, MRPS35, YARS2, XPO4, WDR43, TBCCD1, TNFRSF1A, RGS1, RHCG, LYRM4, RRP15, GTF3C3, LY6G6F-LY6G6D, LAPTM4A, MS4A12, KANSL2, CHST1, SEC61B, TTLL12, CTSA, NDUFAF4, ARPP19, MRPL48,
SUPT4H1, CHMP4B, RAB3GAP1, NDUFB11, GGH, MRPL33, LAMTOR2, TMED10, NCAPG2, CRBN, PSMD5, A2M, CADPS2, SPEG, TOMM40, PDLIM2, MRPL4, SECISBP2, SF3A3, METTL25B, CORO1A, FBXW2, BLVRA, SRSF7, TRIP6,
SHOC2, BTAF1, KIF16B, GLCE, ORC4, RNF113A, LPP, FASTKD3, TBC1D8B, RAB22A, RNF170, UQCRQ, PSTPIP2, MRPS18A, GTF2H4, PTCD3, B4GALT3, GTF2A2, MOB4, RAB13, BRD3, TEAD3, ZMYM1, REEP1, BARD1,
KIAA0930, FABP1, PCGF1, ADAMDEC1, PPT1, GPSM2, CSTF2T, DPYSL2, PPIH, ATIC, TBC1D22A, BNIP2, FBXO46, CAMK2N1, NCBP3, DHCR24, PPP1R11, TMEM11, TOR3A, XPO1, COMMD3, UXT, ARHGAP17, MID1IP1, FUBP3,
MACROH2A2, SH3GL3, APEX2, SRPRB, ATF3, SLC6A15, TXNDC15, SERINC3, TRAPPC2, GSTM2, NUDT9, CSNK1A1, POMGNT1, TSNAX, LAMP2, FBXO7, ZBTB11, RAD50, PANK2, KCMF1, SUCLG2, HSPA5, SMAD5, CRTC3, WDR12,
TXNL4A, AK2, CDK1, SNX17, SHMT2, MTHFSD, WDR74, JTB, TSPAN6, SPAG16, GORASP2, NFS1, CUL4A, SPCS1, PRC1, MOK, MAZ, MRPL34, MRC1, FSTL1, CSTA, BRD7, HCCS, CDCA3, ZNF146,
SOX11, PPP2R2A, ROGDI, BAG3, ALOX5AP, TMSB15B, RPRD2, WDR70, TOMM6, RMI1, RTCA, FCGR1A, PCMT1, YWHAE, CRISP3, STX4, STX8, RAB5IF, GLRX, URB2, UQCC1, LMNB1, CENPT, DMAC2, MDN1,
RCE1, POLE2, ATRAID, PFAS, MIS12, ELF4, ABCA2, CLDND1, ETFA, UBA6, RSBN1, MEP1A, PRRG1, DNAJC24, UBA5, RFXAP, RFC4, MRPL24, NQO2, SPDL1, LONP2, RNFT1-DT, TOR1AIP2, PPWD1, SUV39H1,
PRDX4, CARM1, NTF3, DET1, SPINK2, CKLF-CMTM1, ATP9A, GAMT, ECT2, SRPK1
